Organism: Homo sapiens
Source: Harmonizome dataset Carcinogenome Chemical Perturbation Carcinogenicity Signatures
Set type: small molecule perturbation
Association: gene-small molecule perturbation associations by differential expression of gene following small molecule perturbation
Measurement: gene expression by L1000 assay

Increased expression (42):
- CXCR4 (C-X-C motif chemokine receptor 4)
- TCTN1 (tectonic family member 1)
- MYC (MYC proto-oncogene, bHLH transcription factor)
- RAB11FIP2 (RAB11 family interacting protein 2)
- HBA1 (hemoglobin subunit alpha 1)
- KLHL9 (kelch like family member 9)
- GARRE1 (granule associated Rac and RHOG effector 1)
- SCCPDH (saccharopine dehydrogenase (putative))
- TSPAN4 (tetraspanin 4)
- FGFR4 (fibroblast growth factor receptor 4)
- FHL2 (four and a half LIM domains 2)
- WIF1 (Wnt inhibitory factor 1)
- HMGA2 (high mobility group AT-hook 2)
- CXCL2 (C-X-C motif chemokine ligand 2)
- CEP57 (centrosomal protein 57)
- SRC (SRC proto-oncogene, non-receptor tyrosine kinase)
- EVL (Enah/Vasp-like)
- DUSP4 (dual specificity phosphatase 4)
- NR1H2 (nuclear receptor subfamily 1 group H member 2)
- TNIP1 (TNFAIP3 interacting protein 1)
- HDLBP (high density lipoprotein binding protein)
- FOSL1 (FOS like 1, AP-1 transcription factor subunit)
- CUEDC2 (CUE domain containing 2)
- PIGP (phosphatidylinositol glycan anchor biosynthesis class P)
- OXCT1 (3-oxoacid CoA-transferase 1)
- PDIA5 (protein disulfide isomerase family A member 5)
- IRS2 (insulin receptor substrate 2)
- DUSP6 (dual specificity phosphatase 6)
- EGR3 (early growth response 3)
- P4HA2 (prolyl 4-hydroxylase subunit alpha 2)
- ZW10 (zw10 kinetochore protein)
- TGFBR2 (transforming growth factor beta receptor 2)
- CCP110 (centriolar coiled-coil protein 110)
- NT5E (5'-nucleotidase ecto)
- RBM12B (RNA binding motif protein 12B)
- IGF2BP2 (insulin like growth factor 2 mRNA binding protein 2)
- GLB1L2 (galactosidase beta 1 like 2)
- CHMP4B (charged multivesicular body protein 4B)
- POLD4 (DNA polymerase delta 4, accessory subunit)
- UQCRC1 (ubiquinol-cytochrome c reductase core protein 1)
- SMAD3 (SMAD family member 3)
- ETV4 (ETS variant transcription factor 4)

Decreased expression (51):
ALDOC, NUP85, CDPF1, PRR15L, PIK3C2B, SCYL3, MRPL58, DDIT4, INSIG1, MRPS7, KCTD2, ITGAE, GGA3, SMNDC1, RBM34, SESN1, MLLT11, PRPSAP2, TUBA4A, TRIP4, NLRP2B, AGL, HSPB1, PIK3R3, MTO1,
LLGL2, TBCE, S100A4, DNAJA3, UBE2V2, SAP30BP, TMEM94, AURKA, ABHD4, GTF2A2, PSMA4, LBR, PEX11A, LARP7, NHERF1, NELL1, FDXR, GIN1, UTP6, CD58, EXOC1, EGFL6, CRADD, SIRT7, TK1,
EEIG1

Set: CRCGN015_MCF10A.WT.HP_24H:G18
sirolimus 1.11 um perturbation at 24 h in MCF10A.WT.HP (Carcinogenome)
